# CPC020 VCAP 6H-BRD-K20514654-10.0

Organism: Homo sapiens
Source: Enrichr library LINCS L1000 Chem Pert
Set type: genes differentially expressed after treatment with a drug or compound
Resource: https://clue.io/

Up-regulated or higher (37):
- AMDHD2 (amidohydrolase domain containing 2)
- ARFIP1 (ARF interacting protein 1)
- ARHGAP25 (Rho GTPase activating protein 25)
- ARID5B (AT-rich interaction domain 5B)
- ASB4 (ankyrin repeat and SOCS box containing 4)
- ASPN (asporin)
- ATF7IP (activating transcription factor 7 interacting protein)
- ATP11B (ATPase phospholipid transporting 11B (putative))
- ATP2A2 (ATPase sarcoplasmic/endoplasmic reticulum Ca2+ transporting 2)
- BAG4 (BAG cochaperone 4)
- BAZ2A (bromodomain adjacent to zinc finger domain 2A)
- C6orf47 (chromosome 6 open reading frame 47)
- CCDC144A (coiled-coil domain containing 144A)
- CCHCR1 (coiled-coil alpha-helical rod protein 1)
- CD84 (CD84 molecule)
- CIB2 (calcium and integrin binding family member 2)
- CPS1 (carbamoyl-phosphate synthase 1)
- CPS1-IT1 (CPS1 intronic transcript 1)
- FRZB (frizzled related protein)
- GPR161 (G protein-coupled receptor 161)
- HESX1 (HESX homeobox 1)
- ICAM1 (intercellular adhesion molecule 1)
- IL17RC (interleukin 17 receptor C)
- LGI1 (leucine rich glioma inactivated 1)
- LSM14A (LSM14A mRNA processing body assembly factor)
- MBNL1 (muscleblind like splicing regulator 1)
- NCK2 (NCK adaptor protein 2)
- NOL3 (nucleolar protein 3)
- PLS1 (plastin 1)
- PSMD9 (proteasome 26S subunit, non-ATPase 9)
- RASGRF1 (Ras protein specific guanine nucleotide releasing factor 1)
- RETREG2 (reticulophagy regulator family member 2)
- RRN3 (RNA polymerase I transcription factor RRN3)
- SORBS3 (sorbin and SH3 domain containing 3)
- TRAPPC6A (trafficking protein particle complex subunit 6A)
- VAT1 (vesicle amine transport 1)
- ZNF586 (zinc finger protein 586)

Down-regulated or lower (32):
CD164, LRP3, TAF6, WASHC3, PTPRC, REEP5, TALDO1, CCNC, PLCB3, COCH, SMNDC1, ATP8B2, XBP1, NPAS2, COMMD8, AP1S1, ASS1, KIF18B, NASP, CDKN2D, INPP5B, CDC42EP4, PLEKHH3, EPHA3, FKBP4,
ALDH3A2, MAPRE3, ATXN10, LHX1, PAGR1, ZNF148, AKT1
